Organism: Homo sapiens
Source: Enrichr library LINCS L1000 Chem Pert
Set type: genes differentially expressed after treatment with a drug or compound
Resource: https://clue.io/

Up-regulated or higher (83):
ACKR4, ACTB, ADCY9, ADH5, AFF1, ALDH3A2, AMDHD2, AOX1, APBA1, ARHGEF17, ASCL1, ASMT, ASMTL, ATN1, ATP2B1, ATP2B3, ATXN10, B9D2, BATF, BCL7C, BLCAP, CAPRIN1, CASP6, CAV2, CCND2,
CDC14A, CEBPD, CEP72, CLCN7, CLCNKB, CST6, CTSB, CYP1A2, DBH, DCAF11, DDX31, DKFZP434A062, DSG2, DTNA, EI24, ETV2, FAM174C, FERMT2, FNDC4, GCLC, GOLGA2, GYS1, H2AX, H2BC8, HACL2,
HAVCR1, HCCS, HMGA2, HTR5A, IL18RAP, IL22RA1, ITGAE, ITGB5, L1CAM, LSM14A, MAP2K2, MEIS3P1, MISP, MT1G, MTMR7, NBR1, NCR3, NOTCH1, NOTCH2, NPHP4, PLPBP, PNP, PPP2R5D, PROS1, PTPRJ,
PTPRO, RAD50, RASGRF1, SYNRG, TAF1A, TAX1BP1, TGFB2, ZNF512B

Down-regulated or lower (144):
- IKBKE (inhibitor of nuclear factor kappa B kinase subunit epsilon)
- GPATCH3 (G-patch domain containing 3)
- GMIP (GEM interacting protein)
- AAK1 (AP2 associated kinase 1)
- ASGR2 (asialoglycoprotein receptor 2)
- CDKL5 (cyclin dependent kinase like 5)
- CD86 (CD86 molecule)
- FOS (Fos proto-oncogene, AP-1 transcription factor subunit)
- GNPDA1 (glucosamine-6-phosphate deaminase 1)
- GRIN2C (glutamate ionotropic receptor NMDA type subunit 2C)
- ZC2HC1C (zinc finger C2HC-type containing 1C)
- KIFBP (kinesin family binding protein)
- ADCY1 (adenylate cyclase 1)
- ACOT13 (acyl-CoA thioesterase 13)
- CD47 (CD47 molecule)
- ALOX12B (arachidonate 12-lipoxygenase, 12R type)
- CAT (catalase)
- H2AC8 (H2A clustered histone 8)
- ARL1 (ARF like GTPase 1)
- FBXW7 (F-box and WD repeat domain containing 7)
- DEGS1 (delta 4-desaturase, sphingolipid 1)
- GARNL3 (GTPase activating Rap/RanGAP domain like 3)
- GTF2A1 (general transcription factor IIA subunit 1)
- GMPR2 (guanosine monophosphate reductase 2)
- NENF (neudesin neurotrophic factor)
- AP3S2 (adaptor related protein complex 3 subunit sigma 2)
- CRB1 (crumbs cell polarity complex component 1)
- B3GALT1 (beta-1,3-galactosyltransferase 1)
- JMJD6 (jumonji domain containing 6, arginine demethylase and lysine hydroxylase)
- ABHD2 (abhydrolase domain containing 2, acylglycerol lipase)
- CYP2D6 (cytochrome P450 family 2 subfamily D member 6 (gene/pseudogene))
- DNASE2 (deoxyribonuclease 2, lysosomal)
- ASB1 (ankyrin repeat and SOCS box containing 1)
- APP (amyloid beta precursor protein)
- TFDP1 (transcription factor Dp-1)
- CHKA (choline kinase alpha)
- LSR (lipolysis stimulated lipoprotein receptor)
- BCAR3 (BCAR3 adaptor protein, NSP family member)
- ADAM5 (ADAM metallopeptidase domain 5 (pseudogene))
- FERMT2 (FERM domain containing kindlin 2)
- ALOX12 (arachidonate 12-lipoxygenase, 12S type)
- FGFR2 (fibroblast growth factor receptor 2)
- ADGRE3 (adhesion G protein-coupled receptor E3)
- H2BC9 (H2B clustered histone 9)
- SACK1E (scaffolding CK1 anchoring protein E)
- ANXA5 (annexin A5)
- GPX7 (glutathione peroxidase 7)
- RALA (RAS like proto-oncogene A)
- EIF4EBP1 (eukaryotic translation initiation factor 4E binding protein 1)
- GK (glycerol kinase)
- E2F3 (E2F transcription factor 3)
- ATOX1 (antioxidant 1 copper chaperone)
- MRM2 (mitochondrial rRNA methyltransferase 2)
- OXCT1 (3-oxoacid CoA-transferase 1)
- AMD1 (adenosylmethionine decarboxylase 1)
- PTPRC (protein tyrosine phosphatase receptor type C)
- FUT2 (fucosyltransferase 2 (H blood group))
- DDOST (dolichyl-diphosphooligosaccharide--protein glycosyltransferase non-catalytic subunit)
- EGFR (epidermal growth factor receptor)
- PLEKHH3 (pleckstrin homology, MyTH4 and FERM domain containing H3)
- TRAM2 (translocation associated membrane protein 2)
- DBN1 (drebrin 1)
- BMP1 (bone morphogenetic protein 1)
- ARHGEF10 (Rho guanine nucleotide exchange factor 10)
- CDH18 (cadherin 18)
- CIC (capicua transcriptional repressor)
- ATP5MJ (ATP synthase membrane subunit j)
- CADM4 (cell adhesion molecule 4)
- ARMC8 (armadillo repeat containing 8)
- HROB (homologous recombination factor with OB-fold)
- BRCA2 (BRCA2 DNA repair associated)
- CD84 (CD84 molecule)
- GFI1B (growth factor independent 1B transcriptional repressor)
- C2CD2 (C2 calcium dependent domain containing 2)
- ARIH2 (ariadne RBR E3 ubiquitin protein ligase 2)
- FXYD3 (FXYD domain containing ion transport regulator 3)
- CENPA (centromere protein A)
- CLDN9 (claudin 9)
- GABRG2 (gamma-aminobutyric acid type A receptor subunit gamma2)
- IL1B (interleukin 1 beta)
- EIF4G1 (eukaryotic translation initiation factor 4 gamma 1)
- GRID2 (glutamate ionotropic receptor delta type subunit 2)
- ASNS (asparagine synthetase (glutamine-hydrolyzing))
- ACTB (actin beta)
- DSCC1 (DNA replication and sister chromatid cohesion 1)
- AMH (anti-Mullerian hormone)
- ELMO1 (engulfment and cell motility 1)
- AHSA1 (activator of HSP90 ATPase activity 1)
- ARHGAP26 (Rho GTPase activating protein 26)
- HAMP (hepcidin antimicrobial peptide)
- GNB3 (G protein subunit beta 3)
- LAGE3 (L antigen family member 3)
- FKBP4 (FKBP prolyl isomerase 4)
- SNCA (synuclein alpha)
- CHRNA4 (cholinergic receptor nicotinic alpha 4 subunit)
- ASTN1 (astrotactin 1)
- FGF18 (fibroblast growth factor 18)
- CDC16 (cell division cycle 16)
- DAXX (death domain associated protein)
- RRN3 (RNA polymerase I transcription factor RRN3)
- RPN1 (ribophorin I)
- DCAKD (dephospho-CoA kinase domain containing)
- FOLH1 (folate hydrolase 1)
- HNRNPC (heterogeneous nuclear ribonucleoprotein C)
- ME2 (malic enzyme 2)
- NUSAP1 (nucleolar and spindle associated protein 1)
- AKR1C1 (aldo-keto reductase family 1 member C1)
- STAT5B (signal transducer and activator of transcription 5B)
- FRAT2 (FRAT regulator of Wnt signaling pathway 2)
- EED (embryonic ectoderm development)
- COL5A1 (collagen type V alpha 1 chain)
- GUCY1A2 (guanylate cyclase 1 soluble subunit alpha 2)
- CDC14A (cell division cycle 14A)
- CFLAR (CASP8 and FADD like apoptosis regulator)
- H2BC5 (H2B clustered histone 5)
- GATA3 (GATA binding protein 3)
- CDC123 (cell division cycle 123)
- ARHGDIB (Rho GDP dissociation inhibitor beta)
- GUCA2B (guanylate cyclase activator 2B)
- ADSS2 (adenylosuccinate synthase 2)
- ANXA3 (annexin A3)
- GNAS (GNAS complex locus)
- EFCAB14 (EF-hand calcium binding domain 14)
- CES3 (carboxylesterase 3)
- BCL6 (BCL6 transcription repressor)
- RFC2 (replication factor C subunit 2)
- GSTA1 (glutathione S-transferase alpha 1)
- ANKLE2 (ankyrin repeat and LEM domain containing 2)
- ATP6V1D (ATPase H+ transporting V1 subunit D)
- GRK3 (G protein-coupled receptor kinase 3)
- MYL9 (myosin light chain 9)
- OXA1L (OXA1L mitochondrial inner membrane insertase)
- H2AZ2 (H2A.Z variant histone 2)
- ARHGAP15 (Rho GTPase activating protein 15)
- ARSB (arylsulfatase B)
- KIF14 (kinesin family member 14)
- COL4A6 (collagen type IV alpha 6 chain)
- PAFAH1B3 (platelet activating factor acetylhydrolase 1b catalytic subunit 3)
- APOC4 (apolipoprotein C4)
- PSME2 (proteasome activator subunit 2)
- APAF1 (apoptotic peptidase activating factor 1)
- DUSP3 (dual specificity phosphatase 3)
- TIMM17B (translocase of inner mitochondrial membrane 17B)
- PIP4K2B (phosphatidylinositol-5-phosphate 4-kinase type 2 beta)

Gene set: CPC014 MCF7 24H-s1042-10.0
